# BRD-K92571446_WZ-3105_HS578T_3_h_0.12_um

Organism: Homo sapiens
Source: Harmonizome dataset LINCS L1000 CMAP Signatures of Differentially Expressed Genes for Small Molecules
Set type: small molecule perturbation
Association: gene-small molecule associations by differential expression of gene following small molecule perturbation
Measurement: gene expression by L1000 assay

Increased expression (58):
- 1060P11.3
- ACP6 (acid phosphatase 6, lysophosphatidic)
- ADIRF (adipogenesis regulatory factor)
- ALCAM (activated leukocyte cell adhesion molecule)
- ANOS1 (anosmin 1)
- ANXA3 (annexin A3)
- C3 (complement C3)
- C7 (complement C7)
- CCL4 (C-C motif chemokine ligand 4)
- CDKN2A (cyclin dependent kinase inhibitor 2A)
- CEACAM6 (CEA cell adhesion molecule 6)
- CES1 (carboxylesterase 1)
- CLEC7A (C-type lectin domain containing 7A)
- CLNS1A (chloride nucleotide-sensitive channel 1A)
- CSRP2 (cysteine and glycine rich protein 2)
- CYP4B1 (cytochrome P450 family 4 subfamily B member 1)
- DHCR24 (24-dehydrocholesterol reductase)
- DNAJC12 (DnaJ heat shock protein family (Hsp40) member C12)
- EIF5A (eukaryotic translation initiation factor 5A)
- EPHX1 (epoxide hydrolase 1)
- FBLN1 (fibulin 1)
- FKBP1A (FKBP prolyl isomerase 1A)
- GFOD1 (Gfo/Idh/MocA-like oxidoreductase domain containing 1)
- GPM6A (glycoprotein M6A)
- GPX3 (glutathione peroxidase 3)
- ID2 (inhibitor of DNA binding 2)
- IGF1 (insulin like growth factor 1)
- KIF5C (kinesin family member 5C)
- LCN2 (lipocalin 2)
- LTA4H (leukotriene A4 hydrolase)
- LTBP3 (latent transforming growth factor beta binding protein 3)
- MATN2 (matrilin 2)
- ME1 (malic enzyme 1)
- MSLN (mesothelin)
- MSMB (microseminoprotein beta)
- NEFH (neurofilament heavy chain)
- NMU (neuromedin U)
- PAK1 (p21 (RAC1) activated kinase 1)
- PAPSS1 (3'-phosphoadenosine 5'-phosphosulfate synthase 1)
- PI3 (peptidase inhibitor 3)
- PTN (pleiotrophin)
- RAB11FIP1 (RAB11 family interacting protein 1)
- RARRES1 (retinoic acid receptor responder 1)
- S100A2 (S100 calcium binding protein A2)
- SCGB1A1 (secretoglobin family 1A member 1)
- SCNN1A (sodium channel epithelial 1 subunit alpha)
- SELENOP (selenoprotein P)
- SLC1A1 (solute carrier family 1 member 1)
- SLPI (secretory leukocyte peptidase inhibitor)
- SORD (sorbitol dehydrogenase)
- SOX11 (SRY-box transcription factor 11)
- SPON1 (spondin 1)
- TMEM45A (transmembrane protein 45A)
- TPSAB1 (tryptase alpha/beta 1)
- TPSB2 (tryptase beta 2)
- TSPAN8 (tetraspanin 8)
- WFDC2 (WAP four-disulfide core domain 2)
- XIST (X inactive specific transcript)

Decreased expression (75):
KDM5D, PLIN2, STC2, ARL4C, LPIN1, ZFP36L1, FOSL1, EIF1AY, TIPARP, PTHLH, SPHK1, NUP62, HMOX1, WEE1, RFTN1, CHIC2, KLF9, ZBTB18, ZFP36L2, AURKA, TGIF1, RNF138, ARID5B, HMGA2, ARMCX1,
PHLDA1, TICAM1, KLHL21, RPS4Y1, DDIT3, UPP1, CITED2, MAP7, ZNF281, TGFBR3, SERPINB2, VEGFA, CCNF, RPP38, MED21, NUP153, JMJD6, DDX3Y, SINHCAF, RLF, CDKN2AIP, CDC25A, PPIF, INSIG1, DDIT4,
SYNJ2, GREM1, CDCA4, DCLRE1C, DNAJB1, SUV39H1, CCNE2, KDM3A, CDK5R1, ADM, KLF11, MYBL1, DUSP5, IER5, RNMT, NRN1, DNAJB9, DOCK10, H2AX, SLC2A3, DLC1, PTX3, PPP1R3C, CEBPB, MAFF
